Organism: Mus musculus
Source: Enrichr library Drug Perturbations from GEO
Set type: genes differentially expressed after treatment with a drug or compound
Resource: http://www.ncbi.nlm.nih.gov/geo/

Up-regulated or higher (310):
Hadh Grhpr Atp5po Ephx2 Saraf Arxes2 Acaa1b Serpinb9h Rab5if Gyg1 Acaa2 Pkm Atp5mc1 Uqcrfs1 Sorbs1 Hmox1 Cks2 Acadl Cyp4b1 Sod1 Hsd17b12 Maoa Ndufs2 Dbi Ech1
Ppa1 Egln3 Mfge8 Atp5mc3 Ndufa10 Tmem147 Eci1 Pdk4 Chchd3 Slc25a3 Nudt7 Ndufa2 Atp5f1e Mdh1 Aldh9a1 Pex13 Dnajb9 Prxl2a Timm17a Atp5pb Vdac1 Mknk2 Scd1 Snx10 Hsd17b4
Atp5pd Ak2 Ndufc1 Rgcc Picalm Idh3g Cat Aco2 Pak1ip1 Cox6b1 Gpi1 Hsdl2 Ndufb3 Ndufa8 Ppp2r5a Dgat1 Adh1 Cidec Sdha Tpi1 Phb2 Mpc2 Ndufa3 Cox8a Cyb5b
Cox7a2 Tmem60 Ndufa5 Ifrd1 Ndufs6 Acot13 Etfdh GM3601 Psma5 Acadm Cox4i1 Ndufb7 Kxd1 Mrap Akr1b8 Jagn1 Ndufs1 Coxfa4 Pnpla2 Nabp1 Aldoa Ndufb8 Mif Fabp5 Ndufc2
Timm8b Echdc1 Lpin1 Mtx2 Atp5f1d Lgals3 Pmm1 Mrpl47 Psme2 Dlat Ndufa12 Abcd3 C9orf72 Gm16374 Plin2 Ndufb10 Pgm2 Atp5mf Tlcd2 Cpt1b Idh3b S100a1 Bcap31 1200015M12Rik Agpat3
Ces1d Chchd2l2 Sucla2 Ndufs7 Eci2 Mrpl18 Atp5f1a Lpcat3 Pgk1 Ndufb6 Ndufv2 Hmgcs1 Gm4076 Prdx3 Dld Sdhd Rtn3 Ybx3 Hspd1 Chchd10 Bsg Rarres2 Cox6a1 Ca4 Gm9790
Mcrip2 Emc6 Hadhb Taldo1 Mrpl30 Sdhb Psmb3 Me1 Dynlt1a Timm10 Mt1 Samm50 Atp5mj Aldh1a7 Mrps22 Ldha Cox5a Alas1 Gm10221 Mgll Abhd5 Grpel1 Marchf5 Ndufa11 Hibadh
Idh3a Elovl3 Sod2 Adipoq Ndufa7 Noct Mtres1 Hadha Cmbl Fdx1 Esd Uqcrh Rbp4 Gk Arxes1 Cox7a1 Akr1b1 Gnai1 Cox17 Cd164 Hprt1 Slc27a1 Ndufs3 Atp5f1b Ndufv1
Pebp1 Anxa5 Psmb5 Pnpla8 Ndufa6 Ghitm Gpx4 Mmd Slc16a1 Atp5f1c Qdpr Pdhb Slc25a5 Ubd Ndufb5 Ndufa9 Lipe Snrk Plbd1 Kdg4 Mpc1 Phb1 Ndufa1 3930401B19Rik Atp5me
Pex16 Micos10 H2-Q10 Nus1 Fam162a Etfa Mrpl12 Decr1 Eno1b Fh1 E430024C06RIK Atp5mk Acadvl Mdh2 Mgst3 Ndufa13 Cmpk1 Tomm5 Acox1 Mrpl20 Uqcrb Psma1 Ndufv3 Pgd Msra
Ap3s1 Gapdh Adig Ehhadh Etfb G3bp2 Gpd1 Ndufb11 Adipor2 Itih5 Timm8a1 Cebpb Cd36 Ndufb9 Arl4a Prl2c2 Uqcr11 Ndufab1 Dnajc15 Aadac Tspan12 Pam16 Timm23 Retsat G0s2
Cstb Ucp1 Acss2 Fah Bnip3 Acsl1 Slc25a20 Tmed5 Ndufb4 Cavin2 Anxa2 Ndufs8 Itpk1 Uqcrc1 Casp8 Bkgd Cs Mgst2 Sfxn1 Uqcr10 Syap1 Gpcpd1 Ndufs5 Cox5b Echs1
Cycs Angptl4 Tmem45b Cyc1 Acat2 Cox19 Uqcrc2 Pgam1 Suclg1 Ermp1

Down-regulated or lower (290):
Serpine2, Fn1, Cnih1, Dcn, Rpl8, Lrg1, Pnp2, Ubc, Ogn, Apoc1, Matr3, Snrpg, Serping1, Arpc3, Igfbp4, Htra1, Ube2r2, Eef1g, Ccn1, Tmem176b, Gm3150, Vcl, Tpm2, Rpl6, Rpl13,
C4b, Ero1a, Rnase4, Selenos, Fasn, Itm2b, Rpl37rt, Rps21, Loxl1, Eef2, Mxra8, Crtap, H3f3b, Pls3, Tuba1a, Laptm4a, Dynll1, Ostc, Cd81, Rps3, Cdkn1a, Gpam, Cd44, Rpl39, Gsto1,
Rnaset2a, Ifitm2, Dstn, Ptx3, Gpx1, Col5a2, Actr3, Lyz1, Eif4a3, Eif3f, Palld, Morf4l1, Ca3, Lamp1, Postn, Rps20, Efemp1, Gsn, Gm6788, Gas6, Rps9, H2ac18, Oxct1, Ppic, Cyb5a,
Orm1, Pcolce2, Rack1, Cald1, Dgat2, Gm12191, P4hb, Thbs1, Actr2, Rps11, Rcn2, Lasp1, Ifitm3, Rpn2, Pla1a, Cyp2f2, Rpl3, Cfd, Gm10268, Myl9, Hexa, Thbs2, Actb, Morf4l1-ps1, Fth1,
Mmp2, Fkbp7, Rpl35a, Rps18-ps6, F2r, F3, Rpl14, Thy1, Sh3bgrl3, Gpx3, Gns, Srp14, Flna, Hsp90ab1, LOC100503055, Hspb1, Rps27rt, Calr, Gm10709, Rcn3, Sptssa, Rps5, Acta1, Snrpe, LOC100503721,
Hnrnpa3, Hmgn1, Rpl21, Akr1a1, Mup7, BC094435, Ccn2, Mycbp2, Tmsb4x, Pcolce, Ssr3, Saa3, Cdk2ap1, Myadm, Vasn, Rbbp7, Lbp, Rps23, Tubb6, C1s1, Rps16-ps2, Gnai2, Ctsk, Rps24, LOC100044627,
Rpl22l1, Ctsl, Tagln2, Rhoa, Nid2, Hp, Fbln2, Csf1, Rpl31-ps12, Rps13, Cct2, Cltc, Ifi27l2a, Plod2, Rps10, Lyz2, Tpm1, Cxcl14, Gm2a, Ms4a4d, Col4a1, Ppib, Eif5a, Rps14, Pdgfrb,
H3f3a, Crip1, Eef1b2, Socs2, Grn, Rras, Rps8, Grb14, Cxcl12, Serpinh1, Cst3, Fkbp9, Mfap5, Ccl2, Tceal9, Csrp1, Fstl1, Emp1, H2-T23, Rpl17-ps9, Rnf149, Selenof, Npm1, Ephx1, Ptma,
Ccdc80, Ghr, Sfrp2, Tagln, Hspa5, Rpl7, Col1a1, Rps15a, Actn4, Lcn2, Tpm4, Snx17, Hsp90b1, Retn, Rpl17-ps10, Rcn1, Adam9, Vkorc1, Itm2c, Mgp, Calm2, Phldb2, Gng10, Oat, Ccng1,
Egr1, Nudt4, Rbm3, Rpl14-ps1, C3, Bgn, Cbfb, Tmed3, Gm12508, H2-L, Pnp, Ifi211, Rpl35, Spp1, Cdo1, Pdia3, Sumo1, Manf, Rps7, Cdh11, Snhg6, Prss23, Acta2, Gm5526, Apoe,
Ctsb, Rgs2, Sh3bgrl, Rps12, Cnn2, Arpc2, H3f5, Srgn, Zfp503, Fbn1, Rpl18, Cnn3, Rps3a1, Mcfd2, Gm10269, Myh9, Rpl27a, Shisa5, Dpt, Col4a2, Efemp2, Col5a1, Zfp526, Sparc, Col3a1,
Rpn1, Rpl10a, Ccn5, Hmgn3, Ywhaq, Emb, Rps29, Rpl11, Hmgn2-ps1, Ly6c1, Gm2710, Calu, Wfdc21, Sncg, Rpl36a

Gene list: rosiglitazone DB00412 mouse GSE35011 sample 2813
Study: GSE35011
